LJP005 BT20 3H-geldanamycin-3.33
Homo sapiens, Enrichr library LINCS L1000 Chem Pert

Set type: genes differentially expressed after treatment with a drug or compound
Resource: https://clue.io/

Up-regulated or higher (39):
- ATP2A2 (ATPase sarcoplasmic/endoplasmic reticulum Ca2+ transporting 2)
- BAG3 (BAG cochaperone 3)
- CDC42BPA (CDC42 binding protein kinase alpha)
- CLGN (calmegin)
- CRELD2 (CRELD disulfide isomerase 2)
- CXCL5 (C-X-C motif chemokine ligand 5)
- DDIT3 (DNA damage inducible transcript 3)
- DDIT4 (DNA damage inducible transcript 4)
- DNAJB1 (DnaJ heat shock protein family (Hsp40) member B1)
- DNAJB9 (DnaJ heat shock protein family (Hsp40) member B9)
- FOLR1 (folate receptor alpha)
- HERPUD1 (homocysteine inducible ER protein with ubiquitin like domain 1)
- HMGCS1 (3-hydroxy-3-methylglutaryl-CoA synthase 1)
- HSP90B1 (heat shock protein 90 beta family member 1)
- HSPA1A (heat shock protein family A (Hsp70) member 1A)
- HSPA5 (heat shock protein family A (Hsp70) member 5)
- HSPA6 (heat shock protein family A (Hsp70) member 6)
- HSPA8 (heat shock protein family A (Hsp70) member 8)
- HSPH1 (heat shock protein family H (Hsp110) member 1)
- IGKV1-5 (immunoglobulin kappa variable 1-5)
- LMO4 (LIM domain only 4)
- LPL (lipoprotein lipase)
- MAGT1 (magnesium transporter 1)
- MANF (mesencephalic astrocyte derived neurotrophic factor)
- ODC1 (ornithine decarboxylase 1)
- PDE4DIP (phosphodiesterase 4D interacting protein)
- PDIA6 (protein disulfide isomerase family A member 6)
- PLOD2 (procollagen-lysine,2-oxoglutarate 5-dioxygenase 2)
- POLG2 (DNA polymerase gamma 2, accessory subunit)
- PPIB (peptidylprolyl isomerase B)
- RGS1 (regulator of G protein signaling 1)
- RPL10 (ribosomal protein L10)
- RPS11 (ribosomal protein S11)
- RRAGD (Ras related GTP binding D)
- SDF2L1 (stromal cell derived factor 2 like 1)
- SULT1C2 (sulfotransferase family 1C member 2)
- XBP1 (X-box binding protein 1)
- ZDHHC6 (zDHHC palmitoyltransferase 6)
- ZNF91 (zinc finger protein 91)

Down-regulated or lower (18):
- CCN1 (cellular communication network factor 1)
- CCN2 (cellular communication network factor 2)
- CD93 (CD93 molecule)
- CLU (clusterin)
- CPB1 (carboxypeptidase B1)
- DUSP1 (dual specificity phosphatase 1)
- FCER1A (Fc epsilon receptor Ia)
- FGFR3 (fibroblast growth factor receptor 3)
- FRZB (frizzled related protein)
- HES1 (hes family bHLH transcription factor 1)
- IER3 (immediate early response 3)
- IL7R (interleukin 7 receptor)
- KRT15 (keratin 15)
- P3H2 (prolyl 3-hydroxylase 2)
- PID1 (phosphotyrosine interaction domain containing 1)
- RARRES2 (retinoic acid receptor responder 2)
- SLC6A8 (solute carrier family 6 member 8)
- THBS1 (thrombospondin 1)
